# CPC013 MCF7 24H-BRD-K63923597-10.0

Organism: Homo sapiens
Source: Enrichr library LINCS L1000 Chem Pert
Set type: genes differentially expressed after treatment with a drug or compound
Resource: https://clue.io/

Up-regulated or higher (42):
- RAD50 (RAD50 double strand break repair protein)
- ATP2B1 (ATPase plasma membrane Ca2+ transporting 1)
- FRMPD1 (FERM and PDZ domain containing 1)
- COX5A (cytochrome c oxidase subunit 5A)
- C6orf62 (chromosome 6 open reading frame 62)
- ASMT (acetylserotonin O-methyltransferase)
- PREPL (prolyl endopeptidase like)
- CST6 (cystatin E/M)
- DPY19L4 (dpy-19 like 4)
- BAIAP2 (BAR/IMD domain containing adaptor protein 2)
- ARL4A (ARF like GTPase 4A)
- TAF1A (TATA-box binding protein associated factor, RNA polymerase I subunit A)
- CCDC177 (coiled-coil domain containing 177)
- ADA (adenosine deaminase)
- GYS1 (glycogen synthase 1)
- ELOVL6 (ELOVL fatty acid elongase 6)
- EMC8 (ER membrane protein complex subunit 8)
- ADH5 (alcohol dehydrogenase 5 (class III), chi polypeptide)
- DCAF11 (DDB1 and CUL4 associated factor 11)
- BIRC2 (baculoviral IAP repeat containing 2)
- EGR1 (early growth response 1)
- FAM174C (family with sequence similarity 174 member C)
- GABRB3 (gamma-aminobutyric acid type A receptor subunit beta3)
- UBQLN2 (ubiquilin 2)
- ODR4 (odr-4 GPCR localization factor homolog)
- APOE (apolipoprotein E)
- APMAP (adipocyte plasma membrane associated protein)
- STXBP1 (syntaxin binding protein 1)
- ASAP3 (ArfGAP with SH3 domain, ankyrin repeat and PH domain 3)
- NOL3 (nucleolar protein 3)
- CRYZ (crystallin zeta)
- GNL3L (G protein nucleolar 3 like)
- PKP3 (plakophilin 3)
- EI24 (EI24 autophagy associated transmembrane protein)
- RASGRF1 (Ras protein specific guanine nucleotide releasing factor 1)
- AKR7A2 (aldo-keto reductase family 7 member A2)
- ELAVL2 (ELAV like RNA binding protein 2)
- NR1H2 (nuclear receptor subfamily 1 group H member 2)
- PNP (purine nucleoside phosphorylase)
- DUSP22 (dual specificity phosphatase 22)
- CD40 (CD40 molecule)
- CCND2 (cyclin D2)

Down-regulated or lower (26):
ZNF783, PAFAH1B3, KIF14, GNAS, ZNF839, STAT5B, BCAT1, ZNF787, LAGE3, ZNHIT6, CNOT4, GABRG2, ZSCAN12, DUSP3, ZNHIT3, ZNF79, ALOX12, ACTB, TIMM17B, ZNHIT2, GUCY1A2, BAD, GNPDA1, DAXX, ANKLE2,
FOLH1
